# CPC004 VCAP 24H-sertraline hydrochloride-10.0

Organism: Homo sapiens
Source: Enrichr library LINCS L1000 Chem Pert
Set type: genes differentially expressed after treatment with a drug or compound
Resource: https://clue.io/

Up-regulated or higher (31):
- ADH5 (alcohol dehydrogenase 5 (class III), chi polypeptide)
- APOE (apolipoprotein E)
- ARHGAP28 (Rho GTPase activating protein 28)
- CA12 (carbonic anhydrase 12)
- CACYBP (calcyclin binding protein)
- CBFA2T2 (CBFA2/RUNX1 partner transcriptional co-repressor 2)
- CDC25B (cell division cycle 25B)
- CDHR1 (cadherin related family member 1)
- CDKN2D (cyclin dependent kinase inhibitor 2D)
- CHRDL1 (chordin like 1)
- CIZ1 (CDKN1A interacting zinc finger protein 1)
- CLPX (caseinolytic mitochondrial matrix peptidase chaperone subunit X)
- CRTC3 (CREB regulated transcription coactivator 3)
- CRY2 (cryptochrome circadian regulator 2)
- DDB2 (damage specific DNA binding protein 2)
- DLGAP1 (DLG associated protein 1)
- EP400 (E1A binding protein p400)
- GHR (growth hormone receptor)
- GNB5 (G protein subunit beta 5)
- GPER1 (G protein-coupled estrogen receptor 1)
- IDH2 (isocitrate dehydrogenase (NADP(+)) 2)
- KLF3-AS1 (KLF3 antisense RNA 1)
- LGMN (legumain)
- LMF2 (lipase maturation factor 2)
- MSH6 (mutS homolog 6)
- NAXD (NAD(P)HX dehydratase)
- NOTCH1 (notch receptor 1)
- PSMB5 (proteasome 20S subunit beta 5)
- PTPRA (protein tyrosine phosphatase receptor type A)
- SORBS3 (sorbin and SH3 domain containing 3)
- SPP1 (secreted phosphoprotein 1)

Down-regulated or lower (32):
ACTB, ACTR5, AHNAK, ANKRD27, BAD, CCND2, CD47, CDC14A, CNOT3, CNOT4, CNOT8, COL5A1, CYLD, DCAKD, DSN1, DUSP3, EED, EID1, FAM120A, GRK3, IER3IP1, IFI44L, KIFBP, LILRB3, OXCT1,
PHC1, PPID, SACK1E, SNHG20, TGFBR2, TRAM2, ZNF862
